GSE182680,GSE182683 5 V 1 DEXAMETHASONE HUMAN
Homo sapiens, Enrichr library RummaGEO DrugPerturbations 2025

Study: GSE182680, GSE182683
Set type: genes differentially expressed after treatment with a drug or compound
Resource: https://rummageo.com/

Up-regulated or higher (1355):
ATP2A2, HIVEP3, TACC3, MLLT1, FAM168B, PNMA1, HSP90B1, TMEM184B, KLC3, ATP5PF, PROSER3, SF3A1, OGDH, RBFOX2, MRPL20, APP, PFKFB2, ACOD1, RNPS1, ANP32A, NCBP3, STMP1, EIF4G2, PPP1R10, AP1G1,
ASXL1, HIRA, LUC7L2, ANKH, TTI1, VCP, DUS1L, LRRC59, ANKRD52, EPDR1, MFSD6, SH3BGRL3, MYH10, BRD2, SOAT1, TAF4, SEC62, PPP1R21, U2AF2, MAP2K3, TOX2, PRKCA, RUVBL1, MED10, PLAGL2,
MELK, ARID1B, SF3B3, UBXN11, ARHGAP30, METAP1, CTDNEP1, KIF1B, HM13, SLCO3A1, NEK9, DIAPH1, CNNM3, ERAL1, HMGB1, ASCC2, BMS1, ANAPC1, ARF3, PRKD2, CDC16, CAPZB, DKC1, OXCT1, SPATA13,
ABR, NPEPPS, UBQLN4, ATP13A1, MED4, GPHN, RCC1, INPP5D, NOP14, ESYT1, ATP1A4, IFT122, CENPO, ADAR, MFNG, SCAMP2, HPRT1, SRP72, ZC3H4, YWHAQ, RNASEH1, ZCCHC3, AP3M1, CDK4, AP2B1,
TMEM214, ABL1, CHERP, SRP68, STK35, ADNP, LRRFIP1, EPB41, XXYLT1, RGPD1, MTHFD1, TMED2, MYD88, SACM1L, ATXN1L, SPNS1, GABARAP, SMG7, ECM1, HMGN1, PRCC, LRPPRC, BRD4, IGF1R, KDM6B,
KHNYN, NELFCD, MBTPS1, UBXN4, COX5A, SUCLG1, CD44, AHCYL1, MTMR1, LARP1, ITSN2, TELO2, PRPF31, DYNC1H1, MYO9B, RXRB, ZC3H7A, TET3, PYCR2, USP7, LARP4B, OXSR1, SLC7A5, SRSF1, NRARP,
USP48, UBE2K, PDE4DIP, AAGAB, KIAA0232, UBQLN2, TYK2, STAU1, TXN2, SNAP29, CAMK1D, MAVS, ARF6, EIF4EBP2, ABCF2, ETS1, MYSM1, PRRC2C, DNAJC7, SBK1, TRIM56, PTPN11, GNB2, NLE1, TMEM131,
DLGAP4, FLII, MLLT11, RUNX1, TNRC18, G6PC3, INTS7, UBE2I, CLPTM1, AFG3L2, YME1L1, MARCKSL1, SEM1, RINT1, MYBBP1A, SYPL1, SF3A3, CDK2AP1, IMMT, ERCC2, EHMT1, PPIB, PARP1, ICMT, BRIX1,
TNPO2, ZNF783, CUL1, PREPL, PRR14, PRRC2A, UMPS, CPT1A, PSMD11, MARCHF5, KIDINS220, DHX33, MLXIP, WDR26, KMT2B, NIPBL, EIF3J, PPP4R3B, NUP188, STT3B, HERC2, CCNL2, GPD1L, UBQLN1, NRAS,
SLC39A14, EIF5AL1, ZMPSTE24, ANXA4, POLR2A, HAUS5, CELSR2, RTF1, CUL2, LMTK2, TRIB2, PCBP3, INO80, UROS, AEBP1, SMAD3, CCDC6, MLLT6, BRD9, CDK6, CDCA8, IGSF9B, EIF2AK1, DHX9, GAPVD1,
FASTK, PI4KA, CMSS1, SLC19A1, VDAC2, WDR77, BAZ1B, USP14, C20orf96, CUL4A, AP3B2, TSC22D3, EXOG, ANKRD11, CLDN15, ANGEL1, PIK3CB, MAT2A, DENND4B, ITPR3, ARCN1, PSMD1, LUC7L3, DNAJC11, BUD23,
MAP4K4, TOB2, HIPK2, POLR3A, ARHGEF2, HNRNPH1, USP36, PKN2, STOML2, NUDT3, IL2RB, MBTPS2, SMC1A, ZDHHC8, SMARCC2, POGZ, NXF1, G3BP1, ZDHHC6, SREK1, RALA, PIP5K1A, PRR3, HNRNPR, HIGD1A,
SURF6, CHD7, HDHD2, USP49, PSMC1, RNF26, EIF2B4, ATP1B3, HCLS1, SLC35A4, NASP, IQGAP2, SUPT16H, CASC3, DPP8, DDX27, YWHAZ, KDM2A, MRTFB, ARHGAP19, TSC2, NUP50, RAN, EP300, GADD45GIP1,
MAPRE1, ATP6V0E2, GSK3A, JRK, RCSD1, INTS3, MAP4, TXLNA, HECTD3, NOL8, ATXN10, SH3PXD2A, FASN, FOXM1, SETD5, HUWE1, RPRD2, BTAF1, CPSF7, POM121C, OSBPL3, ACOT7, SLC23A1, ZNF706, ELAC2,
CELF2, UBXN7, MEN1, SRMS, NBEAL2, PLXND1, BPTF, ESF1, PDIA6, KPNA2, TMC8, SSH1, SMARCA4, IFNAR2, IFI16, RPAP1, CSNK1D, TRAP1, SLC29A1, CD8A, SIPA1L1, CCDC97, PCBP2, FBXL18, TRIM25,
SCAF4, WDR5, IDS, HSPA9, UTP3, HMGA2, APLP2, PEBP1, TERF2, VTA1, MSL1, CD3E, CNDP2, GMDS, DDX39A, SMARCC1, RAD54L, GFPT1, MED15, GIGYF1, ZKSCAN8, ACSS1, SSU72, ZMIZ2, AHDC1,
DDX46, EIF4G3, POLR1A, RBM25, KIF11, MARF1, CDK11B, PSME4, RAB7A, CEP250, SUPT5H, PM20D2, WIPF1, COPS6, BRAT1, SNRPA1, BRD8, DDX17, ZC3H13, SH2B1, TUBB, ISG20L2, CBFA2T3, SPC25, KIAA1549,
PCYOX1, UBE2G2, SEC61A1, HIF1AN, GSPT1, USP25, URB1, PTPN18, SETD1B, RNASE3, NRDC, NIPSNAP2, MAGED1, EIF2AK4, PABIR2, IPO13, PPIL2, HNRNPUL1, NLGN2, CKAP2L, PPDPF, RANGRF, SIGMAR1, RBM42, EZR,
RFX7, RBM15B, NUP214, ZNF318, TUBGCP6, CTPS1, YKT6, TAF3, MRPL35, SELENOI, BUB1B, TSR1, SEC14L3, PLCG1, AAK1, ZNF142, POLR2E, EWSR1, MRPL15, NUDC, FECH, IL2RG, CIC, POLR1B, MCM6,
NAA60, NOP9, DHX36, SFMBT2, SSBP3, SELENOF, CERT1, AKT2, PHF8, AHCY, DNTTIP1, TARDBP, ATP11A, P2RX5, HNRNPUL2, PPIA, CORO1A, DGCR8, ASXL2, TBC1D20, IREB2, IFNAR1, MIURF, NT5C2, NOP56,
PABPC1, ALG3, GAR1, DNAJC8, SYNJ1, SZT2, EIF3C, CCDC69, MFN2, IVD, RPS6KA3, MDN1, GOLGA8A, PDS5B, TAF1C, PITRM1, WBP11, AKAP13, ADCY8, ACAA1, RHPN1, TAGLN2, ARHGAP35, TBL1X, WWP2,
PLEKHB2, GINS1, ABHD2, DMAP1, SMG1, B4GALT5, RIN3, RANGAP1, CMIP, SREBF2, MED25, GET3, DLG5, ZRANB2, DENND1C, ARF1, UTP4, UBA1, PAPOLA, ZC3H18, PIK3R1, TPM3, TUG1, TAF6, SMAP2,
PON2, IFT56, STAT6, CACUL1, AQP3, KIF18B, MAP1LC3B, TP53, RERE, SLFN5, WDR59, ZNF326, PSMC5, SV2A, NUP153, PSMA3, ATP5IF1, GCLM, SMARCE1, DNPEP, UBR4, NUFIP2, MTA3, PTPN1, METTL17,
SAFB2, ZNF664, ARHGEF1, JTB, MGRN1, PPIF, HNRNPD, WDR82, NPPC, ABRACL, SCGB1D1, CCDC124, CSTF3, SPECC1L, TTPAL, C8orf33, PBX2, PKMYT1, SRSF3, RBM28, TIMM17A, POLDIP2, HSPA5, CD2, ENSA,
TOB1, DENND2D, ACD, CDC123, MAP2K7, KPNA4, GTPBP3, NPAS2, RALGAPB, LRP12, PHF10, TYMS, LDLR, SEH1L, SAP30BP, FBRS, CNOT6, NDOR1, EML4, PRPF38A, GLYR1, TLK1, KDELR2, EYA3, CUX1,
ACAA2, TRANK1, PSMF1, CRYZL1, MANEAL, AUTS2, SAR1A, GOLM1, SLC44A2, KCTD11, GPATCH4, PRMT5, AP1B1, HNRNPH3, HMG20A, NOM1, COPS7B, XPO5, FARSB, PCIF1, R3HDM1, PYGB, ENTREP3, RNF216, EIF2AK2,
TNPO3, HNRNPDL, CCAR1, DCAF1, NCOR1, BAZ2A, FOXP4, IPO9, UCHL5, FKBP1A, DCTN1, TM9SF4, TRIM44, SRP14, GRAMD1A, CLCN7, LPXN, SPTAN1, AP2M1, NMT1, PPP2R1B, PPTC7, SMNDC1, SUPV3L1, MTCL2,
DHCR24, TWNK, PSME3, CSTF2, NMI, DDX39B, DOCK5, ZFHX3, CIB1, DDHD1, BRPF3, THRAP3, IMPDH1, TRAM2, ENTPD6, XPO7, PDCD6IP, DDI2, TCEAL4, ATRN, TCF20, HACD2, PITPNM2, NAA50, PRPF38B,
TCF7, ST3GAL6, PFAS, ANAPC2, NCAPH, CDC25B, ADGRL1, PPP3R1, ACO2, HEXIM1, PSMB2, ILRUN, ICE2, ELP5, SYNCRIP, NUMB, SZRD1, USP34, HCFC1, CTSA, ITGB1BP1, WDR4, LAMP1, RAP1A, ZWINT,
IQSEC1, WDR46, RTN4, NME1, DUT, FANCA, YWHAE, PURB, PAN3, C2CD5, UPF1, OTUD5, CALU, CDK12, IQGAP1, SIN3B, EXTL3, ICE1, NCSTN, ZFYVE26, MDC1, NOC2L, CRTAC1, YLPM1, USP39,
PAICS, ILF3, MARK2, PRR12, AKAP1, DVL3, TTLL4, PDPR, CAMTA2, FTH1, SUPT6H, CCDC117, RRP12, FBXO41, RAB10, EMD, SETD1A, HNRNPK, SMC5, MCCC2, AHCYL2, ARHGAP17, GANAB, MLEC, EFTUD2,
BDH1, ETV5, PROSER1, GTF2A1, MRPL40, TRMU, PELP1, UBR7, FLNA, MAP4K1, GATD3, WDR62, GOLGA4, URM1, UBE4B, KPNB1, NOLC1, TIMELESS, MCM4, TSLIG3B, ARPC1A, ABCC5, RTF2, AMPD2, AGO2,
PDRG1, PLK1, PRKCSH, USP5, ANAPC5, RASAL3, PRDM2, GFM1, GNAI2, STIP1, BLTP3A, NSD1, BSG, TMEM164, TEX261, GART, TFRC, AIDA, IL7R, PSMD3, PABPC1L, KAT6B, FOXRED2, SEMA4D, PDIA4,
MAPKAPK2, WDR48, INTS14, ARFGAP1, KHDRBS1, SDHC, DGKA, SND1, MBD1, POLE, SLC38A1, CARMIL2, AHSA1, TTLL12, GNA12, BRK1, SYNGAP1, RRS1, RAPGEF1, PRKCH, TDP2, PCBP1, SLFN11, BRD3, AP3D1,
TFDP1, DNAJC2, TCAF1, TRRAP, PTK2B, PITPNB, YTHDF1, PSMA7, PDCD11, UNC13D, EBNA1BP2, SMC6, DNAJC13, EZH2, TMEM50A, YJEFN3, RIPOR2, AKR1B1, SRSF6, ANP32B, CALM3, KAT2A, KIF3B, DCTN5, NAA15,
GATAD2A, ABCF1, ATP13A3, MYBL2, BCL2L12, CD7, NME2, EIF6, DNAJA1, NRBP1, WDR6, ASAP1, DYNLL1, LPCAT1, DCAF7, CIZ1, NUP160, UBAP2L, MLST8, GRWD1, RANBP10, RNASE12, SLC9A1, CDCA7, GPATCH8,
TRAPPC1, FTSJ3, XPO1, SCO1, SLC35B4, WASHC5, WASHC2A, MORF4L1, SLC25A37, NCAPG2, ECHS1, RPIA, G3BP2, ACLY, GALNT6, HDAC1, BCL2L11, PPAN-P2RY11, LDHD, ZNHIT6, DDX18, ATP2B4, CDCA2, ZFC3H1, TAF1,
RNF10, SCRN1, SLC25A5, SLF2, ZMYM4, TXNDC5, UHRF1, PTPN6, COMMD4, ZNF76, PPP2R2A, ITGAE, YWHAG, API5, PTPN9, NUP205, MON1B, MTG1, LAMTOR5, NEURL4, RAB43, STARD7, TIMCC, TMEM94, UCP2,
NFE2L1, RPRD1B, ARHGAP11A, UFD1, SLC25A36, SKI, AGO1, PTGES2, MBD4, DCTD, BAHD1, WIZ, LMBR1, IKBKG, AKAP17A, NPRL3, ABCB8, AIF1, DAZAP1, TOP1, HNRNPM, MBTD1, CYTH2, CNOT3, RRP1B,
PPM1G, ATP6AP1, RANBP1, SEC24C, ROCK2, IDE, DMPK, TMX4, HEATR1, SLC5A6, SPCS2, ATF6B, MYO1B, TRIM14, COLGALT1, PITPNA, TGOLN2, SETD2, BAG6, NSUN2, AK1, TSHZ1, FAM120B, VAPB, U2AF1,
SLC7A1, CSTB, ZNF507, RAP1B, M6PR, EIF3A, REV3L, GNB1, FGR, ALDH18A1, SNRNP27, EIF1, SEPTIN2, APEX1, SARM1, PRRC2B, ITGA6, GSE1, CORO1C, PHGDH, PSMD7, SEPSECS, POLDIP3, GTSE1, EIF5,
UCK2, ANTXR1, DDX3X, DTNBP1, TICRR, MAN2A2, PRPF19, SIN3A, PPT1, SMG9, CAP1, CREBBP, DCLK3, PANK1, RNASE1, GRID1, ARAF, PLCH1, ZBED3, SMARCB1, CLASP2, PUM2, TSLIG3A, NKIRAS2, CCNK,
GPR107, YTHDC1, ANKFY1, NF1, UBP1, SLC25A39, PRDX1, MRFAP1, AK2, ARMH3, VANGL1, CDC73, RBM3, UQCC1, GPN1, LANCL1, DDX42, RMI1, COPA, CBX6, MFHAS1, SEC63, CBX5, FUS, HIRIP3,
LASP1, TLN1, SYNRG, RCC2, TNPO1, EXOSC10, KMT2D, POMP, RBM26, EIF5B, IKZF5, MIDN, PTGES3, FCF1, TM9SF3, FYCO1, MORC2, AREL1, GNL3, POM121, CEP104, CYB5R3, UBL4A, NOC3L, DROSHA,
SRSF4, STRN, ACACA, PSMA4, FAM120A, WASF2, E2F3, C6orf62, IFRD2, TXNRD1, NSRP1, SNRNP70, PPP6R1, NCOA5, BLMH, DUSP6, CIRBP, PLAGL1, CBL, CAMKK2, CTR9, PTPRA, PGRMC2, ZNF207, TFCP2,
YARS1, CPNE1, STX16, ARFGEF2, SRSF11, SRPK1, BLTP2, SLC7A6, SVIL, NFAT5, DYNC1LI2, ULK1, NFATC2IP, NPLOC4, GTF3C2, ANAPC7, PHF6, HIPK1, SLMAP, ATRX, TIRAP, CCAR2, LMNB1, DDX1, BANF1,
BOP1, MADD, AKNA, PIGT, ESPL1, UBTF, KANSL1, PSMD12, CLCN3, SNRPD2, ZMIZ1, ERAP2, CDK5RAP3, PNN, SH3BP5, AURKAIP1, SLC6A4, SRRT, DCAF12, DPAGT1, ANXA7, ANXA1, DOT1L, ANP32E, HOMER2,
MPHOSPH10, STK39, KAT6A, MAFG, LSM14A, ACIN1, MSN, WNK2, GCN1, DAXX, SRF, PRR13, CNOT1, SRRM1, PATL1, FKBP4, PRKDC, EP400, SEC16A, GRIPAP1, CCDC86, DIP2B, PSMD2, MAML1, FBL,
GTF2I, PCNT, NUP210, FBXW2, PTPN23, STK4, SLC25A21, DENR, SHLD2, PRNP, DNAJB11, GNPNAT1, CCT7, SERBP1, CHD4, CLUH, PRPF8, PRP4K, SEC23IP, UBE2O, RBM15, KCTD9, ALDH5A1, POFUT1, NXPE3,
NUS1, DARS2, UBE2V1, MTPN, PHACTR4, PAIP2, SNX8, WNK1, ZNF37A, ELOF1, HMGB3, TUFM, PHB1, ZNF512B, DNTTIP2, GATAD2B, WIPF2, TMEM109, SF1, SSRP1, INF2, NCOA6, SPRY4, CPOX, VARS2,
SAFB, EDC3, TRA2A, TENT5C, DNMT1, FAM117B, NAT10, DDX56, MED14, ATIC, ZNF217, WDR90, FMNL1, VAMP2, UNC45A, CCDC47, RIMOC1, ZC3H7B, GOT2, FKBP3, UNG, CTDSP2, BCL9, DYNLL2, RRM2,
CASP2, URB2, SEPTIN11, SLC39A7, CHAMP1, CHMP4B, FASTKD4, AGPAT3, PDIA3, TBCD, MTOR, SSB, CBFB, JPT2, SMARCD1, DDX19B, RAB1A, TAF15, SYVN1, GRIK5, PSMB6, TCOF1, YWHAB, PXDN, ATXN2L,
ABCF3, CEP41, ECHDC1, KRI1, RUNX2, PRAG1, EIF4G1, DHX30, PARP4, BCCIP, SNX1, GOLGA8B, SMDT1, GXYLT1, EIF4H, EIF4A3, SPRED2, POLR3B, ABCF2-H2BK1, OAT, GIT1, LENG8, PKM, PPP4R3A, POLR3G,
MRPL12, CCT3, ACTN4, COPG1, FAM217B, POLR2L, PFDN2, SPOP, ARPC5L, NSD2, PPRC1, DHX57, RASSF3, MYH9, EFHD2, NSFL1C, ATP5F1A, TTC13, TRMT6, GSK3B, WARS1, ELAVL1, SF3B4, ZKSCAN1, KPNA3,
TNKS2, LARS2, ATF7, MTMR2, LRP8

Down-regulated or lower (908):
ABCA1, ABCG1, ABHD17B, ABTB3, ACAP1, ACAP2, ACSF3, ACSL3, ACTG1, ACTR1B, ADAM32, ADAMTS17, ADAMTS6, ADD3, ADGRG1, ADPRM, AFF3, AFG2A, AGTPBP1, AIG1, AK4, AKR1C3, AKT3, ALDH6A1, ALDOC,
ALMS1, ALPK1, AMFR, ANKRD28, ANKRD36, ANKRD36B, ANKRD36C, ANO6, ANXA2R, APLF, ARFGAP3, ARG2, ARHGAP12, ARHGAP15, ARHGAP21, ARHGAP5, ARHGEF10, ARID5B, ARL4A, ARL5A, ARPP21, ARRDC3, ASH1L, ASS1, ATF3,
ATF4, ATF7IP, ATL3, ATM, ATP11B, ATP5MG, ATP7A, ATP8A1, ATP9B, ATRNL1, AURKAIP1, B3GALNT2, B3GNT2, BACE2, BARD1, BCL2L1, BEND5, BEST3, BHLHE40, BIRC2, BLOC1S6, BLTP3B, BMP10, BMP2K, BNIP2,
BNIP3, BNIP3L, BRCA2, BRD10, BRIP1, BRWD1, BTG2, BUB1, C12orf57, C1GALT1, C1orf21, C1orf54, C22orf39, C5, CA8, CALM2, CAMK2D, CAMK4, CAMLG, CARHSP1, CASP10, CASP4, CCDC15, CCDC7, CCNB1IP1,
CCND3, CCNG1, CCNL1, CCR8, CCR9, CCSAP, CD1C, CD1E, CD38, CD3D, CD47, CD68, CD81, CD96, CD99, CDC42SE2, CDCA7L, CDH8, CDK17, CDKN1B, CDKN1C, CDT1, CENPC, CENPH, CENPU,
CEP128, CEP192, CEP20, CEP295, CEP350, CEP57, CEP57L1, CEP70, CEP97, CERCAM, CFAP20, CFAP68, CFTR, CHAC1, CHCHD7, CHD1, CHD9, CHI3L2, CHMP1B, CHST11, CIB2, CLIC4, CLIP2, CLMN, CLN5,
CLNS1A, CMTR2, CNN3, CNOT2, CNTRL, COL18A1, COMMD6, COQ10B, COX6B1, COX7A2L, COX8A, CRABP1, CRB1, CREB3L4, CREBRF, CSKMT, CSNK1A1, CSNK1G3, CTSG, CXCR4, CYP20A1, DAB2, DARS1, DCAF16, DCAF6,
DCHS1, DCK, DCP2, DDB2, DDIT3, DDX3Y, DENND1B, DENND5A, DEPDC1, DHRS3, DLEU7, DMD, DMXL1, DNAJB1, DNASE1, DPYSL2, DTL, DUSP10, DUSP12, DUSP2, DYM, DYRK1A, ECT2, EDEM1, EDEM3,
EEF1A1, EEF1A2, EEF1B2, EEF1D, EEF1G, EEF2, EFNA3, EGLN1, EGR1, EID1, EIF2A, EIF2S3, EIF2S3B, EIF3D, EIF3E, EIF3F, EIF3H, EIF3L, EIF3M, EIF4A2, EIF4B, ELF2, ELOVL4, ELP4, EMB,
ENO1, EPB41L5, EPHX2, ERAP1, ERBIN, ERCC6L2, ERGIC1, ERGIC3, ERP29, EVI2A, EXPH5, FADS2, FAM111A, FAM162A, FAM171B, FAM228B, FAT1, FBXL20, FBXL5, FBXO25, FBXW11, FCGRT, FDFT1, FGF10, FGFBP2,
FGFR3, FGGY, FIGNL1, FIRRM, FLII, FLNB, FNIP1, FOS, FOSB, FRG1, FRK, FSBP, FYB1, FYCO1, FYRD1, GAB2, GADD45B, GAPDH, GASK1A, GBE1, GDI2, GFI1, GLUL, GMFG, GNA15,
GNAZ, GNPDA1, GOLGA6L25, GPALPP1, GPBP1, GPCPD1, GPR174, GPR19, GPRASP1, GRHPR, GRK3, GRPEL2, GTF2H2C, GTF3C3, GTF3C5, GXYLT2, GYPC, H1-0, H1-3, H1-6, H2AC11, H2AC14, H2AC20, H2AC21, H2AC25,
H2AC4, H2BC11, H2BC13, H2BC14, H2BC15, H2BC21, H2BC26, H2BC3, H2BC4, H2BC9, H3-3B, H3-7, H3C13, H3C7, H4C15, HACD4, HACE1, HAPSTR1, HAUS4, HAX1, HBP1, HBS1L, HDAC5, HDIP1, HELLS,
HHIP, HID1, HIGD2A, HINT1, HIVEP2, HLA-A, HLA-B, HLA-C, HLA-E, HLTF, HMGB2, HMMR, HOMER1, HP1BP3, HR, HSD17B11, HSD17B4, HSPA1B, HSPA6, HSPA8, HTN3, HYDIN, IFITM1, IGBP1, IGFL4,
IGLL1, IKZF2, IKZF3, IL10RB, IL32, IMPDH2, ING4, INSIG1, INTS6, IPO5, IRAG2, IRF2BP2, IRGQ, ITFG1, ITGA4, ITGA5, ITGAL, ITM2A, ITPR2, ITPRID2, IVNS1ABP, IZUMO4, JAM3, JUN, KANSL1,
KANSL1L, KATNBL1, KBTBD11, KCNA3, KCNB1, KCNN3, KDM5B, KDM7A, KIF18A, KIF20B, KIZ, KLHL11, KLHL15, KLHL24, KLHL28, KLHL6, KNL1, KNTC1, KPNA5, LAMB1, LCK, LCORL, LDLR, LETM1, LETMD1,
LGMN, LIG4, LIN7C, LNPEP, LNPK, LOC112694756, LONRF3, LRATD2, LRR1, LRRC28, LRRK1, LSP1, LTA4H, MAB21L3, MAD1L1, MAGED2, MAN1A1, MAN1A2, MAN2A1, MANBA, MAP2K6, MARCHF7, MCAM, MDM4, MED13L,
MEGF11, METTL9, MFAP4, MGAT4A, MIB1, MID1IP1, MIPOL1, MIS18BP1, MKNK2, MLLT3, MMADHC, MND1, MOAP1, MORC3, MORC4, MPHOSPH9, MRC2, MRPL57, MRPS31, MTHFD2, MTR, MUC16, MUC2, MUC3B, MUSK,
MXD3, MXI1, MYCBP2, MYL4, MYO18B, MZB1, N4BP2L1, N4BP2L2, NACA, NBAS, NBEAL1, NCOA4, NCOR2, NDUFB5, NDUFS4, NECTIN3, NEDD1, NEDD4, NEDD9, NEIL3, NEMP2, NETO2, NF2, NFATC4, NGLY1,
NKAIN3, NKD2, NMNAT3, NOP53, NOPCHAP1, NPM1, NPTX1, NR3C1, NREP, NRIP1, NRN1, NT5C3A, NUCB2, NUCKS1, NUP58, NUPR1, NUSAP1, OAS1, OGN, OMA1, OPHN1, OR10K1, OR14J1, OR2M3, OR5AS1,
ORC4, P2RY8, P4HA1, P4HA2, PAFAH1B2, PAFAH2, PANK3, PARD3, PARD6B, PAWR, PCM1, PCSK5, PDE3B, PDE4D, PDE6D, PDK3, PDPK1, PEDS1, PELI1, PELI2, PFDN5, PFKFB4, PFKP, PGK1, PGM2L1,
PHF3, PHF7, PHLDB1, PIBF1, PIK3CA, PJA2, PLAG1, PLCL1, PLD5, PLEKHA3, PLPP1, PMAIP1, PNKD, PNRC1, POF1B, POLGARF, POLR1D, POMK, POU3F2, PPFIA4, PPM1A, PPM1K, PPP1R15A, PPP1R3B, PPP2R3B,
PPP6R3, PRDX5, PRKCZ, PRUNE2, PSEN2, PSMG2, PSPC1, PTAR1, PTCH2, PTCRA, PTDSS1, PTEN, PTMA, PTPN2, PTPN22, PTPRC, PTPRS, PTPRU, PTTG1, PXYLP1, PYHIN1, QPRT, RAB11A, RAB11FIP1, RAB26,
RAB3GAP1, RAD21, RAG1, RAP1GDS1, RAP2A, RAPGEF5, RASEF, RASGRP1, RB1, RB1CC1, RBM15, RBM5, RBMX, RBMX2, RELL1, REXO5, RFTN1, RFX2, RGCC, RHOB, RHOC, RICTOR, RLF, RLIM, RMND5A,
RNASEH2B, RNF103-CHMP3, RNF141, RNF169, RNF19A, RO60, RORA, RORB, RPL10A, RPL11, RPL12, RPL13A, RPL15, RPL18, RPL18A, RPL19, RPL21, RPL22L1, RPL23, RPL23A, RPL26, RPL27, RPL27A, RPL29, RPL3,
RPL30, RPL31, RPL32, RPL34, RPL35, RPL35A, RPL36, RPL36A, RPL36AL, RPL37, RPL37A, RPL38, RPL39, RPL39L, RPL4, RPL5, RPL6, RPL7, RPL7A, RPL9, RPLP0, RPLP2, RPS10, RPS11, RPS12,
RPS13, RPS14, RPS15, RPS15A, RPS17, RPS18, RPS19, RPS20, RPS23, RPS24, RPS25, RPS26, RPS27A, RPS29, RPS3, RPS4X, RPS5, RPS6, RPS7, RPS8, RRAGD, RRM1, RSBN1, RSL24D1, RSRC1,
RUBCNL, RWDD1, SAMD12, SAMD13, SAMSN1, SAMTOR, SCAMP1, SCLT1, SDE2, SELL, SENP5, SENP7, SEPTIN6, SERGEF, SERINC5, SERPINB9, SERPINH1, SESN3, SETD3, SETX, SHISA2, SIAH2, SINHCAF, SKA2, SKAP1,
SKIC3, SLAIN1, SLC14A1, SLC19A1, SLC29A4, SLC35F5, SLC39A10, SLC39A9, SLC3A2, SLC40A1, SLC43A1, SLC4A7, SLC5A3, SLC7A11, SLC7A3, SLC8A1, SLCO1A2, SMAD2, SMAD7, SMCHD1, SMIM26, SMPD3, SNAPC3, SNRK, SNX20,
SOX4, SOX5, SP3, SP4, SPAG9, SPC24, SPG11, SRPK2, SSBP2, SSR2, ST13, ST8SIA4, STAG2, STARD4, STIL, STK39, STS, SUMO2, SUSD3, SYF2, SYNE2, TAPT1, TARS1, TBC1D31, TBC1D4,
TBC1D8, TBC1D8B, TBL1XR1, TCF12, TCP11L2, TERT, TET1, TEX19, TFDP2, THAP12, THEMIS, THSD7A, TIFA, TKT, TLE1, TLE4, TM6SF1, TMED4, TMED7, TMEM106B, TMEM107, TMEM116, TMEM123, TMEM41B, TMEM45A,
TMEM59, TMEM65, TMEM71, TMEM72, TMEM97, TMIGD2, TMPO, TMSB4X, TNFAIP3, TNFAIP8, TNFRSF21, TNIP1, TOPORS, TOR1AIP2, TPI1, TPT1, TRAPPC2, TRIB3, TRIM37, TRIM5, TRO, TRPM5, TRPT1, TSHR, TTC17,
TTC21B, TTC7A, TTK, TUBA1A, UBA2, UBA52, UBA6, UBC, UBE2E2, UBE2F, UBE2J1, UBE2Q2, UBXN1, UIMC1, UQCRB, UQCRHL, USP25, USP3, USP33, UTY, UXT, VAPA, VAT1, VEGFA, VLDLR,
VMA21, VRK1, WDR54, WDR76, WSB1, YEATS2, YEATS4, YPEL4, YPEL5, ZBED6, ZBTB10, ZBTB20, ZBTB25, ZBTB3, ZBTB37, ZBTB44, ZC3H6, ZEB1, ZEB2, ZFP1, ZGRF1, ZIK1, ZIM3, ZMYM2, ZNF100,
ZNF101, ZNF107, ZNF121, ZNF124, ZNF148, ZNF160, ZNF184, ZNF250, ZNF273, ZNF277, ZNF28, ZNF280D, ZNF292, ZNF367, ZNF395, ZNF423, ZNF429, ZNF43, ZNF430, ZNF451, ZNF460, ZNF484, ZNF486, ZNF493, ZNF506,
ZNF518B, ZNF543, ZNF548, ZNF557, ZNF559, ZNF562, ZNF587B, ZNF627, ZNF644, ZNF652, ZNF66, ZNF669, ZNF678, ZNF680, ZNF681, ZNF708, ZNF711, ZNF724, ZNF726, ZNF730, ZNF736, ZNF737, ZNF738, ZNF772, ZNF805,
ZNF808, ZNF816, ZNF845, ZNF85, ZNF91, ZNF92, ZNF93, ZSCAN25
